Organism: Homo sapiens
Source: Harmonizome dataset Tahoe Therapeutics Tahoe 100M Perturbation Atlas
Set type: drug perturbation
Association: gene-drug perturbation associations by differential expression of gene following drug perturbation
Measurement: gene expression by RNA-seq

Increased expression (100):
- MINDY2 (MINDY lysine 48 deubiquitinase 2)
- RPL3 (ribosomal protein L3)
- FLNB (filamin B)
- ADAM10 (ADAM metallopeptidase domain 10)
- TXNRD1 (thioredoxin reductase 1)
- IMMP2L (inner mitochondrial membrane peptidase subunit 2)
- ENOX1 (ecto-NOX disulfide-thiol exchanger 1)
- ZBTB20 (zinc finger and BTB domain containing 20)
- DSCAM (DS cell adhesion molecule)
- PABPC1 (poly(A) binding protein cytoplasmic 1)
- SMYD3 (SET and MYND domain containing 3)
- PIWIL1 (piwi like RNA-mediated gene silencing 1)
- PPP3CA (protein phosphatase 3 catalytic subunit alpha)
- RBM39 (RNA binding motif protein 39)
- PPP2R2A (protein phosphatase 2 regulatory subunit Balpha)
- COG5 (component of oligomeric golgi complex 5)
- TMSB4X (thymosin beta 4 X-linked)
- TBC1D5 (TBC1 domain family member 5)
- HDLBP (high density lipoprotein binding protein)
- LOXL3 (lysyl oxidase like 3)
- GCNT1 (glucosaminyl (N-acetyl) transferase 1)
- PTPRG (protein tyrosine phosphatase receptor type G)
- ANK2 (ankyrin 2)
- ZFAND3 (zinc finger AN1-type containing 3)
- ERO1A (endoplasmic reticulum oxidoreductase 1 alpha)
- GSK3B (glycogen synthase kinase 3 beta)
- VCL (vinculin)
- EML4 (EMAP like 4)
- MBD5 (methyl-CpG binding domain protein 5)
- AHNAK (AHNAK nucleoprotein)
- CNOT6L (CCR4-NOT transcription complex subunit 6 like)
- TRERF1 (transcriptional regulating factor 1)
- RERE (arginine-glutamic acid dipeptide repeats)
- ANKRD17 (ankyrin repeat domain 17)
- GOLGA4 (golgin A4)
- PLEKHA4 (pleckstrin homology domain containing A4)
- ZNF292 (zinc finger protein 292)
- TBL1XR1 (TBL1X/Y related 1)
- SAMD4A (sterile alpha motif domain containing 4A)
- LDHA (lactate dehydrogenase A)
- PYGB (glycogen phosphorylase B)
- ANKRD36 (ankyrin repeat domain 36)
- MAP3K14 (mitogen-activated protein kinase kinase kinase 14)
- RHBDD1 (rhomboid domain containing 1)
- PNISR (PNN interacting serine and arginine rich protein)
- ITGB1 (integrin subunit beta 1)
- ATM (ATM serine/threonine kinase)
- LUC7L2 (LUC7 like 2, pre-mRNA splicing factor)
- OSMR (oncostatin M receptor)
- VPS13B (vacuolar protein sorting 13 homolog B)
- FHAD1 (forkhead associated phosphopeptide binding domain 1)
- METTL15 (methyltransferase 15, mitochondrial 12S rRNA N4-cytidine)
- PRPF38B (pre-mRNA processing factor 38B)
- CCNL1 (cyclin L1)
- CRIM1 (cysteine rich transmembrane BMP regulator 1)
- PGK1 (phosphoglycerate kinase 1)
- ADAM9 (ADAM metallopeptidase domain 9)
- PTEN (phosphatase and tensin homolog)
- ARL15 (ARF like GTPase 15)
- ABHD12 (abhydrolase domain containing 12, lysophospholipase)
- ZCCHC7 (zinc finger CCHC-type containing 7)
- EIF2AK2 (eukaryotic translation initiation factor 2 alpha kinase 2)
- SPIDR (scaffold protein involved in DNA repair)
- RTN4 (reticulon 4)
- ACACA (acetyl-CoA carboxylase alpha)
- CDC42BPA (CDC42 binding protein kinase alpha)
- YTHDC1 (YTH N6-methyladenosine RNA binding protein C1)
- RNF145 (ring finger protein 145)
- NF1 (neurofibromin 1)
- TTC3 (tetratricopeptide repeat domain 3)
- P4HA1 (prolyl 4-hydroxylase subunit alpha 1)
- KDM3A (lysine demethylase 3A)
- NCEH1 (neutral cholesterol ester hydrolase 1)
- GOLGA2 (golgin A2)
- SPATS2L (spermatogenesis associated serine rich 2 like)
- TBC1D22A (TBC1 domain family member 22A)
- GNPDA1 (glucosamine-6-phosphate deaminase 1)
- NEK7 (NIMA related kinase 7)
- CSDE1 (cold shock domain containing E1)
- WDR43 (WD repeat domain 43)
- EIF3A (eukaryotic translation initiation factor 3 subunit A)
- BCAS3 (BCAS3 microtubule associated cell migration factor)
- NCKAP1 (NCK associated protein 1)
- DHX15 (DEAH-box helicase 15)
- MAP3K2 (mitogen-activated protein kinase kinase kinase 2)
- APP (amyloid beta precursor protein)
- LUC7L3 (LUC7 like 3 pre-mRNA splicing factor)
- PTBP2 (polypyrimidine tract binding protein 2)
- RB1CC1 (RB1 inducible coiled-coil 1)
- TCF12 (transcription factor 12)
- ELOVL5 (ELOVL fatty acid elongase 5)
- HNRNPH3 (heterogeneous nuclear ribonucleoprotein H3)
- CAMTA1 (calmodulin binding transcription activator 1)
- UBR5 (ubiquitin protein ligase E3 component n-recognin 5)
- DSTN (destrin, actin depolymerizing factor)
- PPP1R9A (protein phosphatase 1 regulatory subunit 9A)
- ROCK1 (Rho associated coiled-coil containing protein kinase 1)
- AHI1 (Abelson helper integration site 1)
- TMEM39A (transmembrane protein 39A)
- ATP7B (ATPase copper transporting beta)

Decreased expression (100):
- GAPDH (glyceraldehyde-3-phosphate dehydrogenase)
- PTMA (prothymosin alpha)
- PDE4B (phosphodiesterase 4B)
- RPS6 (ribosomal protein S6)
- B3GALT1 (beta-1,3-galactosyltransferase 1)
- RPS8 (ribosomal protein S8)
- BMP10 (bone morphogenetic protein 10)
- HSP90AA1 (heat shock protein 90 alpha family class A member 1)
- TPT1 (tumor protein, translationally-controlled 1)
- CITED2 (Cbp/p300 interacting transactivator with ED-rich tail 2)
- MKI67 (marker of proliferation Ki-67)
- RPL35A (ribosomal protein L35a)
- RBMS3 (RNA binding motif single stranded interacting protein 3)
- ANXA1 (annexin A1)
- PDE4D (phosphodiesterase 4D)
- RPLP1 (ribosomal protein lateral stalk subunit P1)
- ACTG1 (actin gamma 1)
- RPL12 (ribosomal protein L12)
- RPL34 (ribosomal protein L34)
- DIAPH3 (diaphanous related formin 3)
- DLG1 (discs large MAGUK scaffold protein 1)
- CALM2 (calmodulin 2)
- CPED1 (cadherin like and PC-esterase domain containing 1)
- CENPF (centromere protein F)
- RPL31 (ribosomal protein L31)
- TOP2A (DNA topoisomerase II alpha)
- RPS23 (ribosomal protein S23)
- SOX6 (SRY-box transcription factor 6)
- RPL9 (ribosomal protein L9)
- SMC4 (structural maintenance of chromosomes 4)
- RPS19 (ribosomal protein S19)
- LOC102724023 (glutamine amidotransferase class 1 domain containing 3B)
- RPS12 (ribosomal protein S12)
- RPL37A (ribosomal protein L37a)
- RACK1 (receptor for activated C kinase 1)
- HSPB1 (heat shock protein family B (small) member 1)
- TUBA1B (tubulin alpha 1b)
- RPL26 (ribosomal protein L26)
- RPL36 (ribosomal protein L36)
- ENO1 (enolase 1)
- RPS13 (ribosomal protein S13)
- TMSB10 (thymosin beta 10)
- ANLN (anillin, actin binding protein)
- RPL19 (ribosomal protein L19)
- TUBB4B (tubulin beta 4B class IVb)
- POTEF (POTE ankyrin domain family member F)
- RPS25 (ribosomal protein S25)
- RPL7A (ribosomal protein L7a)
- RPLP2 (ribosomal protein lateral stalk subunit P2)
- TPX2 (TPX2 microtubule nucleation factor)
- KPNB1 (karyopherin subunit beta 1)
- HJURP (Holliday junction recognition protein)
- NUCKS1 (nuclear casein kinase and cyclin dependent kinase substrate 1)
- HMGB1 (high mobility group box 1)
- RPLP0 (ribosomal protein lateral stalk subunit P0)
- RFC3 (replication factor C subunit 3)
- RPS24 (ribosomal protein S24)
- RPS14 (ribosomal protein S14)
- RPL11 (ribosomal protein L11)
- RPS2 (ribosomal protein S2)
- CCND1 (cyclin D1)
- RPS11 (ribosomal protein S11)
- FER1L6 (fer-1 like family member 6)
- CRPPA (CDP-L-ribitol pyrophosphorylase A)
- RPS21 (ribosomal protein S21)
- SYNE2 (spectrin repeat containing nuclear envelope protein 2)
- RPL7 (ribosomal protein L7)
- RPL23 (ribosomal protein L23)
- RPL28 (ribosomal protein L28)
- RRM2 (ribonucleotide reductase regulatory subunit M2)
- EMP3 (epithelial membrane protein 3 (MAM blood group))
- TUBB (tubulin beta class I)
- CALM1 (calmodulin 1)
- RPL8 (ribosomal protein L8)
- HSPH1 (heat shock protein family H (Hsp110) member 1)
- HSPA5 (heat shock protein family A (Hsp70) member 5)
- PPDPF (pancreatic progenitor cell differentiation and proliferation factor)
- CUX1 (cut like homeobox 1)
- SLC1A3 (solute carrier family 1 member 3)
- NAP1L1 (nucleosome assembly protein 1 like 1)
- ASCC3 (activating signal cointegrator 1 complex subunit 3)
- RPS20 (ribosomal protein S20)
- TPI1 (triosephosphate isomerase 1)
- RAN (RAN, member RAS oncogene family)
- RPS16 (ribosomal protein S16)
- RPS17 (ribosomal protein S17)
- UNC13A (unc-13 homolog A)
- RPS27 (ribosomal protein S27)
- ASH1L (ASH1 like histone lysine methyltransferase)
- IRF2BP2 (interferon regulatory factor 2 binding protein 2)
- GLI3 (GLI family zinc finger 3)
- S100A10 (S100 calcium binding protein A10)
- EPS8 (EGFR pathway substrate 8, signaling adaptor)
- RPS27A (ribosomal protein S27a)
- RPS5 (ribosomal protein S5)
- S100A9 (S100 calcium binding protein A9)
- CREB5 (cAMP responsive element binding protein 5)
- RPS29 (ribosomal protein S29)
- GALNT5 (polypeptide N-acetylgalactosaminyltransferase 5)
- ENO2 (enolase 2)

Set: Dihydroartemisinin_SNU-1
Dihydroartemisinin perturbation in SNU-1 cell line (Tahoe Therapeutics)
